Organism: Homo sapiens
Source: Enrichr library LINCS L1000 Chem Pert
Set type: genes differentially expressed after treatment with a drug or compound
Resource: https://clue.io/

Up-regulated or higher (69):
- ABL1 (ABL proto-oncogene 1, non-receptor tyrosine kinase)
- ACSF2 (acyl-CoA synthetase family member 2)
- AFP (alpha fetoprotein)
- AIPL1 (AIP like 1 HSP90 co-chaperone)
- ANKRD12 (ankyrin repeat domain 12)
- ARHGAP19 (Rho GTPase activating protein 19)
- ARHGAP28 (Rho GTPase activating protein 28)
- ARHGEF6 (Rac/Cdc42 guanine nucleotide exchange factor 6)
- ARL4C (ARF like GTPase 4C)
- BATF (basic leucine zipper ATF-like transcription factor)
- BIRC2 (baculoviral IAP repeat containing 2)
- BTD (biotinidase)
- C6orf62 (chromosome 6 open reading frame 62)
- CA12 (carbonic anhydrase 12)
- CAPN10 (calpain 10)
- CASQ2 (calsequestrin 2)
- CBFA2T2 (CBFA2/RUNX1 partner transcriptional co-repressor 2)
- CBLB (Cbl proto-oncogene B)
- CCDC22 (CCC complex scaffolding subunit CCDC22)
- CD81 (CD81 molecule)
- CDHR1 (cadherin related family member 1)
- CDK10 (cyclin dependent kinase 10)
- CHRDL1 (chordin like 1)
- CIZ1 (CDKN1A interacting zinc finger protein 1)
- CLCN7 (Cl-/H+ antiporter 7)
- CLEC4A (C-type lectin domain family 4 member A)
- CLN3 (CLN3 lysosomal/endosomal transmembrane protein, battenin)
- CLPX (caseinolytic mitochondrial matrix peptidase chaperone subunit X)
- CLTA (clathrin light chain A)
- CMAS (cytidine monophosphate N-acetylneuraminic acid synthetase)
- COL19A1 (collagen type XIX alpha 1 chain)
- COX7C (cytochrome c oxidase subunit 7C)
- CPA2 (carboxypeptidase A2)
- CTSE (cathepsin E)
- CUL9 (cullin 9)
- CYP46A1 (cytochrome P450 family 46 subfamily A member 1)
- DBP (D-box binding PAR bZIP transcription factor)
- DICER1 (dicer 1, ribonuclease III)
- DLGAP1 (DLG associated protein 1)
- DLGAP4 (DLG associated protein 4)
- DSG2 (desmoglein 2)
- DYNC1LI2 (dynein cytoplasmic 1 light intermediate chain 2)
- ECEL1 (endothelin converting enzyme like 1)
- ELAVL1 (ELAV like RNA binding protein 1)
- EP300 (EP300 lysine acetyltransferase)
- EPHB2 (EPH receptor B2)
- EPS15 (epidermal growth factor receptor pathway substrate 15)
- EPS8L2 (EPS8 signaling adaptor L2)
- GJD2 (gap junction protein delta 2)
- GNB5 (G protein subunit beta 5)
- IGHM (immunoglobulin heavy constant mu)
- IL17RC (interleukin 17 receptor C)
- ITGA2B (integrin subunit alpha 2b)
- ITGB1BP1 (integrin subunit beta 1 binding protein 1)
- KANSL1L (KAT8 regulatory NSL complex subunit 1 like)
- KARS1 (lysyl-tRNA synthetase 1)
- MAB21L1 (mab-21 like 1)
- MVB12B (multivesicular body subunit 12B)
- NAXD (NAD(P)HX dehydratase)
- NR3C1 (nuclear receptor subfamily 3 group C member 1)
- NUSAP1 (nucleolar and spindle associated protein 1)
- PKIG (cAMP-dependent protein kinase inhibitor gamma)
- PRKCI (protein kinase C iota)
- PSG1 (pregnancy specific beta-1-glycoprotein 1)
- RPN1 (ribophorin I)
- ZNF451 (zinc finger protein 451)
- ZNF821 (zinc finger protein 821)
- ZNF83 (zinc finger protein 83)
- ZNF862 (zinc finger protein 862)

Down-regulated or lower (61):
ACKR4, AGFG1, AKAP17A, ALG12, ARHGAP33, ATP5PD, ATXN2L, AUP1, BAG4, BAHCC1, CA4, CARMIL1, CCL18, CCL27, CD33, CDC45, CHD8, CHRD, CORO1A, CREBZF, CYP1B1, CYP51A1, DDIT4, DDX3X, DLEC1,
DMWD, DNAJC24, DUSP4, DYNLT3, DZIP1, EPOR, EXTL1, FAM13A, FAM149B1, FGF9, FPGT, GATA3, GDI2, GGA2, GGCX, H3C8, HBB, HDAC6, IGFBP1, IL1B, MTCL1, PPP2R5D, RFX5, SH3BP5, SLC5A6,
TCF20, TDRD3, TRIB1, URI1, WASHC3, ZNF783, ZNF787, ZNF79, ZNHIT2, ZNHIT3, ZNHIT6

Set: CPC006 HEPG2 6H-vx-680-10.0
